Gene set: KIT activemutant human GSE17743 sample 1892
Species: Homo sapiens
Database: Enrichr library Gene Perturbations from GEO
Study: GSE17743
Set type: genes differentially expressed after knockdown, knockout, mutation or overexpression of the named gene
Resource: http://www.ncbi.nlm.nih.gov/geo/

Up-regulated or higher (286):
AASS, ABCA12, ABCB1, ABCC4, ACKR3, ACOT7, ACSL5, ACSM3, ADA2, ADAMTSL3, ADCY5, ADGRD1, AHNAK2, AMPD3, AMT, ANKS1A, ANO1, ANXA3, AP3M2, APOL4, ATP2A3, BATF2, BEX2, BMPR1B, C4A,
C7, C8orf88, CALHM6, CALY, CARMIL1, CCKBR, CD14, CD300A, CD34, CDC42EP3, CDCA7L, CEP41, CFH, CFHR1, CHCHD5, CHST15, CIB2, CIT, CLMP, CLYBL, CMTM4, COL8A1, CPEB1, CPT1A, CRISPLD1,
CTSF, CTSL, CTSLP8, CXCL10, CYP27A1, CYP39A1, CYSLTR1, DDB2, DHRS12, DKK4, DMD, DNAJA4, DNAJC15, DNPH1, DOCK3, DOK6, DPP10, DPP10-AS1, DRC11, ECHDC2, EDIL3, EEF1AKMT1, EFNB2, EMID1, EPDR1,
EPHA4, ETV1, EVA1C, EYA4, EZR, F2R, F2RL2, FADS1, FADS2, FAM149A, FAM163A, FAM50B, FAM89A, FAT3, FBXO4, FLRT2, FOXO6, FST, FSTL5, GALNT12, GDF10, GJD3, GPM6A, GPR180, GPR20,
GPR88, GPSM1, GREB1, GSAP, GSDMD, GSTM5, GSTO2, GUCY1A1, GUCY1B1, HAAO, HCP5, HERC2P9, HERC5, HHIP, HHIP-AS1, HLA-DRB3, HOXB2, HS6ST2, HSD17B8, IBA57, IFITM1, IL17D, IMPACT, INMT, IQGAP2,
IRAG1, ISL2, ISLR2, ISYNA1, JAK3, JMJD7, KCNIP4, KCNK3, KCNQ4, KERA, KIT, KLHL27, LACC1, LDLR, LEFTY2, LGALS8, LHFPL6, LINC00400, LINC01002, LOC100132891, LOC100507516, LOC101927204, LOC254896, LOC284112, LOC653602,
LOC729680, LOXL1, LOXL1-AS1, LPCAT2, LRATD1, LRFN5, LRRC3B, LRRC4C, LY6H, MAMDC2, MAP1LC3C, ME1, MMP2, MPV17L2, MRAS, MSC, MSRA, MTG2, MYL9, NEAT1, NES, NET1, NF1, NIPAL2, NLRC5,
NNMT, NPEPPS, NPFFR2, NPR3, NT5E, OBSCN, ODC1, ORAI1, OSR1, OTULINL, P4HA2, PAK3, PALD1, PARVA, PCDH10, PCDH20, PCDH7, PCDHB15, PCDHB6, PCDHGC3, PCSK6, PDE1C, PDE2A, PDE4C, PDE9A,
PDLIM2, PDLIM3, PDLIM4, PENK, PERP, PIR, PITX1, PIWIL4, PLAAT3, PLAT, PLBD1, PMEPA1, PRKCQ, PROM1, PRTFDC1, PSTPIP1, PTGIS, PTHLH, RAB38, RAB40C, RAB6B, RANGRF, RARRES2, RASA3, RBP1,
RCAN2, REM1, RGS22, RIDA, RIOX2, RND2, RNF180, RNF32-DT, RPS6KA1, SAR1A, SCG5, SDC3, SELENBP1, SERP2, SFRP1, SFXN2, SH3BGR, SHROOM3, SIGIRR, SLC25A20, SLC2A10, SLC38A3, SLC46A3, SLC4A4, SLC60A1,
SLITRK3, SMAD9, SNHG8, SOCS2, SOCS2-AS1, SPAG6, SPATA18, SPATC1L, SPON2, SQOR, SRPX2, SSTR1, TAFA1, TAFA2, TBX5, TCEA3, TCIM, TES, TGFBI, TLK1, TNFRSF10C, TNFRSF19, TOM1L1, TRIM6, TRPC3,
TSPYL5, TTC12, UBE2T, UNC5D, VAV2, VCAM1, WNT9A, WWP2, XYLT2, ZFHX4-AS1, ZNF385D

Down-regulated or lower (314):
ADA, ADAMTSL2, ADCY2, ADGRF5, ADGRL4, AHNAK, AK4, AK5, AKAP12, AKAP7, ALCAM, ANGPTL1, ANXA1, AOC3, APOD, ARAP3, ARHGAP29, ARHGEF26, ARL4A, ASTN1, ATP8A2, BCAT1, BLNK, BNIP3, CA13,
CADM1, CAVIN2, CCK, CCL15-CCL14, CCL8, CCN2, CCND1, CD36, CD55, CDH5, CDKN2A, CDKN2B, CEBPA, CENPW, CERCAM, CHL1, CKS2, CLEC14A, CLEC3B, CNTN1, CNTN4, COL12A1, COL14A1, COL18A1, COL4A1,
COL4A2, COL4A6, COL6A3, COLEC12, CRMP1, CRNDE, CSRNP3, CSRP2, CTBS, CTSZ, CXCR4, CYP3A7, CYP4X1, CYTIP, CYYR1, DCN, DKK3, DLK1, DNPEP, DOCK4, DPYSL3, DSC2, DSG2, ECM1, ECM2,
ECSCR, EDNRA, EDNRB, EGLN3, EGR2, ELAPOR2, EMCN, EMP2, EPB41L3, EPHA3, ERAP2, FABP4, FAM13C, FAM171B, FAM174B, FAM43A, FAT4, FBLN1, FKBP10, FLJ30901, FLJ35700, FLNB, FLT1, FN1, FNBP1L,
FNDC5, FOSL2, FRMD6, FSCN1, FXYD5, FZD2, GAA, GABRB3, GALNT17, GATA6, GCLM, GFRA1, GGH, GJC1, GPBAR1, GPD2, GPR158, GPRC5B, GRK3, GSTT1, GULP1, GUSBP11, HAND2-AS1, HEPH, HEY1,
HLA-DRB4, HMOX1, HS3ST3B1, HSD11B1, HSPB6, HSPG2, IGFBP2, IGFBP6, IGHM, IGKV1-5, IGLV2-11, IGLV2-23, IL1R1, IL7, INAFM1, ITGA5, JUN, KCNA1, KCNA2, KCNJ2, KCNJ8, KCNMB2, KCNN3, KDR, KIAA1217,
LAMA2, LAMC1, LOC100288985, LOC100506948, LOC100510495, LOC389831, LPAR1, LRP1, LRRC17, LRRC32, LRRN1, LTBP2, LYVE1, MAN1C1, MAN2A1, MAP1B, MAP3K5, MARCKSL1, MEOX2, METRNL, MFGE8, MMP11, MMRN2, MS4A4A, MSRB3,
MTCL1, MTUS1, MXRA5, MYO1B, NAMPT, NDNF, NECTIN3, NID2, NOTCH2, NPNT, NR1D2, NR4A1, NTN4, NUDT11, OAS2, OGN, OLFML3, PACC1, PALM, PCDH12, PCDH18, PCDHA2, PCDHB2, PDE10A, PDE1B,
PDE7B, PDGFC, PDGFD, PDK4, PDP1, PECAM1, PFKFB3, PGM2L1, PGR, PIP5K1B, PKIA, PLAG1, PLCB1, PLK2, PLOD1, PLOD2, PLP1, PLPP3, PLPPR4, PLTP, PLXDC2, PLXNC1, PMAIP1, PMP22, PNMA2,
PPM1E, PPM1L, PPP2R2C, PRKCA, PRKCB, PRR34-AS1, PRRX1, PTGS2, PTN, PTPRB, RAB27B, RALGPS2, RAPGEF5, RASIP1, REEP1, RERG, RGMA, RGS5, RHOU, RNASE1, RNASET2, ROBO4, RRAGD, RTN1, S100A10,
S1PR1, S1PR3, SCARA3, SERPINE2, SERPINI1, SFRP2, SGK1, SH3BP4, SHISA2, SLC16A1, SLC16A3, SLC7A8, SLFN11, SLIT3, SNAI2, SOCS3, SORL1, SOX6, SOX7, SPESP1, SPOCK1, SRPX, ST8SIA4, STAB1, STC1,
STEAP3, STON1, SULF1, SWAP70, SYNPO2, SYT1, SYT13, TANC1, TBC1D4, TEF, TENT5A, THBD, THBS4, TK1, TLR4, TM4SF1, TM4SF18, TMEM163, TMEM200C, TMOD1, TMTC1, TNFRSF1B, TRD, TRDV3, TSHZ3,
TSPAN7, TWIST1, USP53, USP54, VAV3, VLDLR, VSIG4, VWF, WNT5A, YPEL2, ZBTB16, ZDHHC2, ZNF711, ZNRF1
